LJP005 SKBR3 24H-GDC-0980-0.37
Homo sapiens, Enrichr library LINCS L1000 Chem Pert

Set type: genes differentially expressed after treatment with a drug or compound
Resource: https://clue.io/

Up-regulated or higher (124):
ABCG1, ACSM3, ADD3, ADIRF, AGR2, ANKRA2, ANXA4, ASMTL, ATG12, ATP5MC2, BNIP3L, CA12, CAMLG, CCNG1, CCNG2, CD55, CD9, CDH11, CDKN1B, CDKN1C, CEACAM5, CIRBP, CLDN10, CPD, CST1,
CTDSP2, CTH, CYTH1, DDB2, DEPTOR, DLK1, EFNA1, EIF3D, EIF3L, EIF4B, ELAPOR1, ELF3, ENPP4, ERBB3, ERBB4, ESR1, FAXDC2, FOXO3, FXYD3, GALNT6, GALNT7, GATA3, GCC2, GDF15, GLUL,
GULP1, HBP1, HERPUD1, HES1, HEY1, HNRNPA1, IDS, IER3, IFI27, IFITM1, IGBP1, KAT6B, KDM3A, KLHDC2, KRT18, KRT19, LCN2, LGALS3, LOC100272216, LRRFIP1, LXN, MAFF, MAN2A1, MAST4, MLPH,
MUC5B, MVP, MXRA5, MYLIP, MYO6, N4BP2L1, N4BP2L2, NCK2, NET1, NIBAN1, NOP53, NOTCH2NLA, OGT, PAN2, PDGFRL, PHF20, PLCB4, POLR1D, PTPN12, QPCT, RAP1GAP, RETREG1, RIOK3, RNASET2, RPL31,
RPL36, RPS27L, RPS4Y1, RSRP1, S100P, SCAMP1, SCGB1D2, SCGB2A1, SCNN1A, SH3YL1, SORL1, SOX9, SPDEF, SPTLC2, STC1, STXBP2, SULT1A1, SYBU, TACSTD2, TRAF5, TSC22D1, ZKSCAN1, ZNF185, ZNF277

Down-regulated or lower (99):
POSTN, CDCA3, PNP, CDC6, ALDOC, SRM, TMEM158, PARP2, HMGCS1, KPNA2, LMO3, CXCL13, EBP, GLIPR1, BIRC5, EGFR, CDC42, HLA-DQB1, CKS2, TMEM45A, SQLE, SUB1, TRIP13, CCR2, GUCY1A1,
MLEC, FOXM1, ADH1B, TUBG1, STMN1, FCER1A, KRT5, CPE, ATP5MC1, LUM, PLK1, HLA-DQA1, DHCR7, KRT6B, LTF, MYBL2, LRP8, TMEM97, CYP1B1, GFUS, SCD, SPP1, SLC1A1, IL32, CCND3,
CTPS1, CCL2, CDKN3, ITGA4, TNFRSF12A, CDC25A, SLC16A1, TUBA4A, COTL1, CDK1, S100A2, ENO1, SLC35B1, MCM10, BOP1, LAPTM4B, NDUFS8, HNRNPAB, AMD1, JPT1, MELK, FASN, UBE2S, TDO2, LMO4,
ZWINT, LPL, KRT17, IL13RA2, AURKA, CEP55, DHCR24, SLC5A6, MAPKAPK2, PPIC, GAL, CDC20, CIT, NETO2, NME1, BMP2, LRRC59, GPM6B, CKS1B, RRM2, PTGDS, CCNA2, MSMO1, ELOVL6
